# BRD-K03209844

Organism: Homo sapiens
Source: Harmonizome dataset LINCS L1000 CMAP Chemical Perturbation Consensus Signatures
Set type: small molecule perturbation
Association: gene-small molecule associations by differential expression of gene following small molecule perturbation
Measurement: gene expression by L1000 assay

Increased expression (75):
TGFBR2, GASK1B, GABRA2, IKZF1, TLR4, SLIT2, TMSB10, TXNIP, P2RY6, AK5, CALCRL, EEA1, MEGF9, CCN5, COL8A1, KRT8, CHM, TNFRSF10D, OMD, RNASEL, DHRS7, TLR7, GGCX, FBN1, PTPRB,
GNG11, H4C7, EPAS1, SLC2A6, MEF2C, IPO8, CD1D, MARCHF1, TBXAS1, XYLB, AKR1C1, GVINP1, CCT4, RFPL1S, KCNB1, FZD8, EXOC2, LINC00623, FKBP5, SSR2, RPL19, GBA3, RNASET2, CDH16, ABCC9,
SRSF5, AKR1C2, OPN3, RPL37, MAPK14, ABCC2, APBB1IP, ENO1, MRAP, ITGA1, GJA5, OR2F2, L1CAM, MTHFSD, MAP3K1, NLRP1, FBXO38, ADIRF, SLC16A7, RBM19, FKRP, CYP2C18, FOS, GPR88, GGT5

Decreased expression (46):
CLTC, GPC4, MSL2, PCDH1, MED13, ACKR2, KRT24, NPPA, NUBP2, ATP2C2, RANBP6, PRPF4, TMPRSS11D, DYNC2H1, CA11, TMEM212, ISYNA1, LAMP3, GPR45, PLA2G3, GSPT2, GM2A, DHX40, SAMD14, NECAB2,
CHRNA2, STK3, SART3, LRP6, ZMIZ2, ZNF146, CD74, MAP6D1, QDPR, PROM1, STK38L, MBD5, PCDHA2, SNCAIP, KEL, POU3F1, SRC, RCBTB1, COIL, MOSPD3, SULT2B1
